Organism: Homo sapiens
Source: Enrichr library LINCS L1000 Chem Pert
Set type: genes differentially expressed after treatment with a drug or compound
Resource: https://clue.io/

Up-regulated or higher (70):
ABR, ACAA2, AKAP13, ANGPT2, ANKMY1, ANXA2P1, ANXA2P2, API5, ARFGAP1, ARHGEF17, ASB4, ATN1, ATP6V0A1, ATP6V1D, B2M, BAX, BTBD7, CAPN9, CAPRIN1, CCHCR1, CD24, CD33, CENPN, CLDN18, CLEC16A,
CMPK1, CYP11A1, CYP2A6, CYP39A1, DDR2, DDX31, DLEC1, ENDOU, GFPT1, GNAI2, GNAI3, HES1, HSPH1, HTR3A, IFT74, INO80B, IRX4, KCTD14, KIF5B, LEPR, LGR5, LOC100287483, MELK, MSX1, NPM1,
NRXN2, NUBP2, OPLAH, OSBPL7, PGAM1, PIGF, PIN1P1, PLS1, PTPRF, PYY, RFC5, RPS6KB1, SRCAP, TCF20, TCP11L1, XK, YRDC, ZNF629, ZNF783, ZNHIT2

Down-regulated or lower (25):
CNOT4, GPX1, NQO2, MAN2B1, DUSP4, ELP5, BDH2, CD46, AP1M2, ERLIN1, ARHGAP33, SGCB, ATG3, USP7, AP3D1, ARHGAP25, CLDN7, IL15, CASK, KCNA6, CAMK2A, COX6A1, FGA, RFX5, LPGAT1

Gene set: CPC008 A375 6H-ncgc00183913-01-10.0
